Gene set: LJP005 HEPG2 24H-PD-0325901-1.11
Species: Homo sapiens
Database: Enrichr library LINCS L1000 Chem Pert
Set type: genes differentially expressed after treatment with a drug or compound
Resource: https://clue.io/

Up-regulated or higher (53):
- ABCA5 (ATP binding cassette subfamily A member 5)
- ACSL1 (acyl-CoA synthetase long chain family member 1)
- APOE (apolipoprotein E)
- C5 (complement C5)
- CAT (catalase)
- CCL4 (C-C motif chemokine ligand 4)
- CEBPA (CCAAT enhancer binding protein alpha)
- CES1 (carboxylesterase 1)
- CFB (complement factor B)
- CHMP6 (charged multivesicular body protein 6)
- CLDN8 (claudin 8)
- CYP27A1 (cytochrome P450 family 27 subfamily A member 1)
- DCXR (dicarbonyl and L-xylulose reductase)
- DDX3Y (DEAD-box helicase 3 Y-linked)
- DEFB1 (defensin beta 1)
- EIF1AY (eukaryotic translation initiation factor 1A Y-linked)
- EPB41L4B (erythrocyte membrane protein band 4.1 like 4B)
- ERBB2 (erb-b2 receptor tyrosine kinase 2)
- FADS2 (fatty acid desaturase 2)
- FGB (fibrinogen beta chain)
- FOS (Fos proto-oncogene, AP-1 transcription factor subunit)
- GALNT3 (polypeptide N-acetylgalactosaminyltransferase 3)
- GATM (glycine amidinotransferase)
- GSTA4 (glutathione S-transferase alpha 4)
- HBB (hemoglobin subunit beta)
- HMGCS2 (3-hydroxy-3-methylglutaryl-CoA synthase 2)
- HMOX1 (heme oxygenase 1)
- ID4 (inhibitor of DNA binding 4)
- IDH2 (isocitrate dehydrogenase (NADP(+)) 2)
- IDI1 (isopentenyl-diphosphate delta isomerase 1)
- KDM5D (lysine demethylase 5D)
- KYNU (kynureninase)
- LCN2 (lipocalin 2)
- LITAF (lipopolysaccharide induced TNF factor)
- MAOA (monoamine oxidase A)
- MINDY1 (MINDY lysine 48 deubiquitinase 1)
- MMP7 (matrix metallopeptidase 7)
- NUPR1 (nuclear protein 1, transcriptional regulator)
- PAH (phenylalanine hydroxylase)
- PDZK1IP1 (PDZK1 interacting protein 1)
- PHYH (phytanoyl-CoA 2-hydroxylase)
- PRUNE1 (prune exopolyphosphatase 1)
- QPCT (glutaminyl-peptide cyclotransferase)
- SESN1 (sestrin 1)
- SLC27A2 (solute carrier family 27 member 2)
- SLC4A4 (solute carrier family 4 member 4)
- ST6GALNAC2 (ST6 N-acetylgalactosaminide alpha-2,6-sialyltransferase 2)
- TBX2 (T-box transcription factor 2)
- TM7SF2 (transmembrane 7 superfamily member 2)
- TSKU (tsukushi, small leucine rich proteoglycan)
- TYRP1 (tyrosinase related protein 1)
- UGT2B28 (UDP glucuronosyltransferase family 2 member B28)
- VAT1 (vesicle amine transport 1)

Down-regulated or lower (54):
EEF1E1 RRM2 COL1A1 SINHCAF PHLDA1 ITIH5 SLC2A3 PUS7 C7 PTGIS IER3 PON2 ITFG1 CHIC2 PHLDA2 NOLC1 FHL2 THBS1 SLC25A32 RGS5 SERPINE1 CCDC86 CCN2 ADM TFPI2
ENC1 TM4SF1 ICAM1 TFPI JAG1 DUSP6 ABLIM1 AKAP12 CXCL13 TIMP1 FOSL1 IGF1 PNO1 HES1 BAG2 INPP1 HSPH1 CAMK2N1 APP NETO2 NME1 FAM3C EPHA2 DUSP5 IGFBP2
HSD17B11 APOD KRT8 SCG2
